Organism: Homo sapiens
Source: DSigDB
Evidence: expression signature from Connectivity Map microarrays

Down in HL60 cells (451):
ACVR1, ADAT1, ADM, ADORA2B, ADPRM, ADSS2, AGGF1, AIMP2, AKAP11, ALDH3A2, ALOX5, ANGEL2, ANKRD46, APPBP2, ARHGEF10, ARHGEF40, ARMCX5, ASB13, ASF1A, ATMIN, AUNIP, BAG2, BCL11A, BHLHE40, BOLA1,
BRD3OS, C17orf75, C2orf68, C6orf120, C7orf25, CALHM2, CAMK2G, CAMSAP1, CBFA2T3, CBR1, CBY1, CCDC51, CCL2, CCNE2, CCR2, CCZ1, CCZ1B, CD300A, CD58, CD86, CD9, CDC123, CDC7, CDKN2C, CDT1,
CEBPA, CEBPE, CEP68, CES2, CETN3, CHAC1, CHST12, CIDEB, CITED2, CLCN3, CNPY2, COG2, COG8, COX20, CR1, CREBL2, CRYBB2P1, CTC-338M12.4, CUL5, CUTC, CYREN, CYTH4, DAG1, DCLRE1A, DCUN1D4,
DDIT4, DDX28, DENND2D, DET1, DGCR8, DHRS1, DHRS7B, DIDO1, DIMT1, DNAAF2, DOK1, DPY19L2P2, DUSP11, DUSP6, DUSP7, DYNC2LI1, EEF2KMT, EFL1, EIF2B3, EIF3A, EIF4ENIF1, ELK3, ELOA, EMC2, ERI2,
ERLIN1, EXOSC2, EXOSC4, EXOSC7, F8A1, F8A2, F8A3, FAM47E, FAM47E-STBD1, FANCE, FANCF, FANCL, FBXL14, FBXL15, FBXO11, FBXO16, FBXO9, FBXW2, FEM1B, FGR, FH, FLI1, FLRT2, FPGT, FRAT1,
FUT4, FUT7, FYN, GATA2, GEMIN2, GEMIN4, GEMIN6, GLRX, GLRX2, GLT8D1, GLUL, GOLGA5, GTF2E1, GYG1, HECTD3, HHEX, HPF1, HPS6, HSPA6, HSPA8, IFI16, IFT38, IKZF1, IL17RA, INAVA,
INPP1, INSIG2, INTS5, IVNS1ABP, JADE2, JRKL, KANK2, KBTBD11, KCTD12, KEAP1, KHNYN, KIAA0485, KIFBP, KLF11, KLHL9, KNOP1, KRCC1, KRIT1, LCMT2, LGALS8, LIAS, LOC100506718, LONRF1, LRRC8D, LTB,
LYST, MAK16, MAN1A2, MAT2A, MBD4, MCM3AP-AS1, MCMBP, MED7, MEN1, METTL1, METTL13, MGAT1, MGAT4B, MID1, MINPP1, MIR1236, MIR1306, MIR612, MIS18A, MKKS, MLX, MOCS2, MORC2, MRPL15, MRPL17,
MRPL34, MRPL46, MRPL58, MRPS30, MRPS31, MRS2, MSH6, MSL1, MSRB1, MSTO1, MSTO2P, MT1E, MTCL2, MTFR1, MTMR4, MYC, N4BP2L2, NAGK, NBR1, NCF1, NCF1B, NCF1C, NCF2, NCF4, NCKAP1L,
NDST2, NEAT1, NEK1, NELFE, NETO2, NF1, NFE2, NFX1, NIPA2, NKAPD1, NLE1, NLRX1, NMD3, NMI, NOD1, NOL12, NOL7, NONO, NOP16, NPIPB3, NR2F2, NSMCE4A, NSUN5, NSUN5P1, NSUN5P2,
NT5C1B-RDH14, NUDT13, NUDT6, NUFIP1, NUP98, ORAI3, ORC5, OSER1, OXLD1, OXSM, PAAF1, PAGR1, PAIP1, PALB2, PALM2AKAP2, PANK2, PAXIP1, PCMTD2, PDCD2, PDCD5, PDE3B, PDF, PDS5B, PELO, PEX1,
PEX11B, PEX12, PGM3, PIGV, PLAU, PLEKHA2, PLEKHO1, PLIN2, PNMA1, POGK, POGLUT1, POGLUT2, POLI, POLR1E, POLR1G, POLR1HASP, POP1, POP5, PPP1R3D, PRDM13, PRDM4, PRIM1, PRKD3, PRMT7, PRORP,
PRR3, PRUNE1, PSIP1, PSMA2, PSMD4, PSMG1, PTCH1, RAB11A, RAC2, RAD17, RAD51C, RANBP2, RBM12, RBM12B, RBM38, RBM8A, RCBTB2, RDH14, REST, RETREG2, RFC3, RIOX1, RMND1, RMND5B, RNF170,
RNF8, RNFT1, RPA1, RPP40, RPS6KA1, RRM2, RRS1, RSAD1, RWDD2B, SAMM50, SCARNA16, SCO2, SERPINB1, SGF29, SKP2, SLA, SLC16A3, SLC2A3, SLC30A1, SLC35A5, SLC37A4, SLC5A3, SLK, SMAD1, SNHG20,
SNORD14C, SNORD14D, SOX4, SPC25, SPDL1, SRSF7, SRSF8, SSH1, SSX2IP, ST6GAL1, ST6GALNAC4, STARD7, STBD1, STK16, STX7, SYK, SYNJ2, TAF12, TBC1D30, TBC1D3P1-DHX40P1, TBCCD1, TCEA2, TEFM, TFB1M, TGFBRAP1,
THAP11, THAP4, THAP7, THEMIS2, TIA1, TIMM9, TK2, TM2D3, TMA16, TMED2, TMEM186, TMEM243, TMEM43, TMEM45A, TMPO, TNF, TNFAIP1, TNFRSF21, TRAF3IP3, TRAK2, TREX1, TRIB2, TRIB3, TRIM27, TRIM66,
TRIM68, TRIOBP, TRMT1L, TRMT61B, TSEN2, TSPYL4, TSR1, TST, U2SURP, UBE2I, UBL4A, UBR7, UCHL5, UFL1, USP1, USP9X, UTP14A, UTP25, VEZF1, VIPAS39, VPS37A, WDR3, WDR5B, WDR74, WTAP,
XPA, ZBED4, ZBED8, ZBTB14, ZBTB24, ZC3H14, ZFAND1, ZFP36L2, ZNF133, ZNF200, ZNF23, ZNF248, ZNF277, ZNF302, ZNF33B, ZNF395, ZNF45, ZNF529, ZNF536, ZNF573, ZNF587B, ZNF589, ZNF623, ZNF7, ZNHIT3,
ZYX

Up in HL60 cells (267):
ACBD3 ADNP2 AGPAT4 AKAP10 AMMECR1 ANKRD28 ANP32E AP1G1 AREG ARHGAP26 ARID5B ARK2N ARL4A ARPP19 ASXL1 ATF3 ATF7IP ATP6V1G2-DDX39B AURKA AVL9 AVPI1 BAG3 BCL3 BCLAF1 BDNF
BIN3-IT1 BIRC3 BTBD18 BTG2 BTN2A1 BUB1 C21orf91 CASP4 CCL20 CCL4 CCNT1 CD83 CDKN2AIP CEP43 CGGBP1 CHTOP CKS2 CLEC4A CLK1 CLK4 CNOT4 COQ10B CRCP CREB1 CREM
CRK CTSK CXCL2 CXCL3 CXCL8 CYLD DACH1 DDX39B DDX3X DENND1A DPP8 DR1 DUSP1 DUSP10 DUSP2 EED EFNB2 EGLN1 EGR1 EGR2 EGR3 ELF1 ENPP2 EPHA4 ERO1B
ETNK1 ETS2 FAF2 FAM53C FASTKD2 FASTKD5 FBXO3 FLCN FOS FOSB FOSL2 FTH1 G0S2 GABARAPL1 GABARAPL3 GABPB1 GADD45B GEM GLA GMEB2 GOLT1B GPATCH2 GPR183 GRB10 HBEGF
HCAR3 HGF HIVEP1 HNRNPA1 HNRNPD HNRNPH3 HUS1 ID2 ID2B IER3 IER5 IFIH1 IL1B IL1RN IL24 INTS6 IP6K2 JUN JUNB KDM5A KDM6A KDM6B KIF18A KLF10 KLF4
KLF6 KLHL24 KPNA4 KRT10 LDLR LOC100129518 LOC100506403 LOC441155 LONRF3 LRP12 LRRC37A3 MAFF MAP3K8 MCL1 MED1 MKI67 MTF1 MTF2 NAB1 NACA NDUFB8 NECAP1 NFAT5 NFKB2 NFKBIA
NFKBIE NFYA NGLY1 NR4A1 NR4A2 NR4A3 NUMA1 NUP58 OGA PAFAH1B1 PANK4 PCBP2 PDE4B PDS5B PHLDA1 PIAS1 PLCB4 PMAIP1 PML PNISR POFUT2 POU2F1 PPM1E PPP1R15A PPP4R2
PRDM10 PSMD11 PSPC1 PTGS2 PTX3 PUM1 RAB2A RBBP5 RBBP6 RBM15 RBM4 REL RELB RFWD3 RGS2 RIT1 RND1 RPA4 RSRC2 RSRP1 RUNX1 RYBP SAMSN1 SAT1 SDC4
SEC24A SFPQ SGK1 SIK3 SKIL SMC4 SMG5 SMIM7 SMURF1 SNIP1 SNORD84 SOD2 SON SOS1 SPRY4 STAM STK17B TAF1D TAF9B TESMIN THAP1 THBS1 TIPARP TM2D1 TMEM87A
TNFAIP3 TNFAIP6 TOB2 TOR1AIP1 TRAPPC10 TRIB1 TRIM13 TRIM38 TRIP11 TSC22D2 TSPAN13 TUBB2A TUFT1 TWF1 TXNIP TXNL4B UBAP1 UBXN1 USP15 USP36 VCPIP1 WASL XPO4 YRDC ZBTB11
ZBTB17 ZBTB40 ZBTB43 ZC3H11A ZC3H12A ZFAND5 ZFP36 ZMYM5 ZNF143 ZNF230 ZNF264 ZNF267 ZNF277 ZNF281 ZNF335 ZNF430 ZNF669

Down in MCF7 cells (449):
DYNC2LI1, SRSF3, TRMT2B, GEMIN6, FBXO38, GEMIN2, CARD10, GTF2H2, MAX, TBC1D30, C1QTNF3-AMACR, HOXB7, ZNF839, NT5C1B-RDH14, NUP42, PATZ1, DNAAF2, PCDHA8, MRPL58, FBXW2, LOC81691, MTR, TRAPPC12, FADD, ZNF544,
GLRX2, PMS2, INTS5, LARP4B, KNOP1, JRKL, RFX5, EIF3A, PAGR1, PCDHA11, PCDHA10, MED18, ELP1, ZNF623, PCYOX1L, ACP6, SP100, MAGEH1, MBD4, BRD3OS, IDH1, GOLGA5, MREG, KLHL23, BBX,
HIRIP3, SPC25, PCF11, VIPAS39, ZC3H4, HPS6, PLAUR, WAPL, MIR1236, NLE1, ZKSCAN4, PRIM1, GPALPP1, ETAA1, ZC3H14, LRRC8D, PEX11B, PCDHA13, PRR3, EEF2KMT, CCNF, POLR1E, F8A3, PCDHA2, TBC1D2B,
ZBTB3, CASP8, IFRD1, SLF2, PCDHA4, RANBP2, GEMIN4, DNAJC17, TNFRSF21, ANKRD6, EPS15, PCDHAC2, SUOX, APEX2, GCA, CETN3, MAPKAPK5-AS1, EIF2B3, RIOX2, TFB1M, GOLGA6L3P, RAD51D, ZNF696, TBL1X, AMACR,
PDGFA, VAV3, UFL1, MROH7-TTC4, DUS2, SEH1L, DNAJC16, ERCC5, MGAT4B, TSSK2, METTL13, PRR15L, PALB2, SURF2, POLR3B, IFIT5, MRS2, USP15, PPID, SAXO6, POLI, EOLA1, GOLGA6L4, WDR37, PDCD5,
PPP1R3D, ZSCAN32, INTS3, ELOA, ATMIN, SRGAP2D, PMS2CL, CSTF2T, ZBTB24, KANK2, SAC3D1, PEX12, KRIT1, POLQ, MPPED2, NAP1L2, LOC100287590, HNRNPDL, NELFE, MEAK7, ZNF239, ASB13, MAP6D1, PCDHA7, CRYZL1,
GOLGA6L10, ASF1A, THAP4, DOLK, CES2, PHOSPHO2-KLHL23, TSEN2, STK10, SNRPA1, ADAT1, MED7, TTC4, ANKRA2, TRAPPC11, CUL5, SETD4, CBR3, LOC100996761, PCDHA9, CPOX, NMI, PAFAH1B1, PAAF1, PLSCR1, HSPA1B,
METTL3, POGK, EIF5, MOCS2, ZNF473, RRS1, ARMCX1, WDR74, EOLA2, ZCCHC2, CANT1, SLC33A1, GOLGA1, GABPB1-IT1, PELO, MCRS1, TRMT61B, ARMC8, TRIM45, ZNF248, OXSM, TNFRSF1A, NFX1, HEATR6, DENND2D,
HSPA1A, AGGF1, FAM86B2, PNMA1, CCDC51, TASOR, PCDHA12, NBPF1, LINC00339, WDR5B, ASTE1, CCDC15, CSRNP2, AMIGO2, MORC4, SRGAP2, C1QTNF3, RPUSD2, DET1, KANK1, ZNF302, ZXDC, ELF3, CSK, ERI2,
S100PBP, MIEF1, TMA16, GOLGA6L9, PYROXD1, C17orf75, USP18, MAP3K7, CCNE2, MID1, ADO, NSUN5, TAF11, RSAD1, APAF1, CCDC90B, HEXIM1, METTL5, SLK, NOL8, CEP83, PASK, FYCO1, TSR3, PEX1,
CDKN2C, PAIP1, TBC1D16, DCLRE1A, TTI1, HPF1, NKAPD1, IFT38, TIA1, ICE2, ZNF200, SPDEF, RAP1GAP2, ENOX2, MSH5, SLC1A5, SLC24A1, UBL4A, ALAS1, UTP14A, FJX1, LOC100996724, ABHD10, SRSF7, SEPHS2,
EMC2, CNPY2, CAMSAP2, PTP4A2, ZNF652, PRKX, TDP2, CDC7, PCDHA1, CYREN, MSTO2P, MROH7, PNN, NINL, PCDHA3, PCDHA5, CEP63, MORC2, MPHOSPH9, MEN1, DDX28, XBP1, FASTKD3, PRKY, SAPCD1,
FLAD1, MLYCD, FANCF, SCO2, THNSL1, ZNF7, MRPS31, TRIM16, RAB27A, ARMCX5, ECI2, ZNF33B, RWDD2A, SOCS2, MAT2A, FKTN, TRMT1L, ZNF337, LCMT1, TBC1D31, PCDHA6, CEP68, ZBED8, TBC1D22A, DSCC1,
DNAJA3, MDM2, OSBPL1A, FPGT, NOL3, HIBCH, LACTB2, LIAS, ALG13, THYN1, SLC37A4, ZSCAN9, OXLD1, PHTF1, JADE2, SAMM50, ZNF23, EHD3, TBCCD1, ANKRD36B, FBXO9, PDSS1, STARD7, THAP7, C6orf120,
TDP1, POT1, CPT2, MAP7D3, ZSCAN16, COG2, RNF14, PWP1, FUT8, NSMCE4A, RHOBTB1, HK2, FAM86C1P, RPP40, NSUN5P2, NUDT2, POLG2, MRPL46, CENPI, F8A2, MRPL39, ELL3, CEP57, SMUG1, ZIC1,
MTMR4, CENPF, PDCD2, ANGEL2, WDR3, ESS2, RDH14, TRAPPC13, KRCC1, PRORP, MKS1, CDC16, NUFIP1, PRDM4, SETX, SIDT2, GOLGA6L5P, NMT2, ZNF184, ZBTB14, ORC3, ROBO1, MSTO1, CBY1, GTF2E1,
C2CD5, TMEM187, MSH5-SAPCD1, LCMT2, FAM86DP, ZNF277, F8A1, MKKS, PDCD6, CTC-338M12.4, POP1, IVNS1ABP, TRIM27, ORC5, RET, STN1, MTCL2, BRMS1, EHHADH, ZNF587B, CMAS, ELK3, RIOX1, FEM1B, TMCO6,
PCDHAC1, SLC25A12, ZNF75D, BBS10, CDV3, PUS7L, ANKRD46, ZMYND8, TGFBRAP1, STARD13, PIK3R1, MTIF2, FANCL, EIF4ENIF1, ZNF32, VPS33B, LGR4, SACS, FAM86B1, BRCA1, PDE4DIP, NSUN5P1, FAM86FP, MLH3

Up in MCF7 cells (324):
ACVR2A, ADIPOR2, ADM, AFF4, AKAP10, AKAP8L, AKAP9, AKIRIN1, AMD1, AMOTL2, ANKRD12, ARFGEF2, ARIH1, ARK2N, ATF3, ATF7IP, ATP13A3, ATP2B1, ATP6V1G2-DDX39B, AVPI1, BCL6, BRD4, BRWD1, BTG1, CCDC186,
CCDC93, CCN1, CCNG2, CCNL1, CCNL2, CCNT1, CCNT2, CD55, CDKN2AIP, CEP350, CGA, CGGBP1, CHTOP, CLDN1, CLK1, CLK3, CLK4, COQ10B, CTDSP2, CTTN, CYP1A1, CYP1B1, DCP1A, DDX39B, DLX2,
DNAJB9, DUSP1, DUSP3, DUSP4, DUSP8, EDN1, EEA1, EED, EFNA1, EFNB2, EGR1, EGR2, EIF1, ELF3, ENSA, EPHA2, EPHA4, ETNK1, FAM193A, FERMT2, FLCN, FLRT3, FNIP1, FOS, FOSB,
FOSL2, FOXJ3, GADD45B, GAPVD1, GDF15, GOLGA4, GPATCH3, GPRC5A, GRB7, GTF2B, H1-2, H2AC18, H2AC19, H2AC4, H2AC7, H2AC8, H2BC10, H2BC21, H2BC4, H2BC6, H2BC7, H2BC8, H3C1, H3C10, H3C11,
H3C12, H3C2, H3C3, H3C4, H3C6, H3C7, H3C8, H4C1, H4C11, H4C12, H4C13, H4C14, H4C15, H4C16, H4C2, H4C3, H4C4, H4C5, H4C6, H4C8, H4C9, HBP1, HCFC2, HES1, HIC2,
HNRNPA1, HNRNPD, HNRNPL, HOXC13, HSF2, HSPA13, ID1, ID2, ID3, IER2, IER5, IKZF5, IL6, INSIG1, IP6K2, IRS2, ITCH, JUN, JUNB, JUND, KAT6A, KDM3A, KDM5B, KDM6A, KIF18A,
KLF10, KLF5, KLF6, KLHL20, KLHL24, KMT2A, KPNA4, LAMTOR3, LDLR, LINS1, LOC441155, MAFF, MAFG, MARCHF7, MCL1, MED1, MED13L, MED6, MEF2A, MIR22, MIR22HG, MIR612, MOK, MORC3, MSL2,
MTF2, N4BP2L2, NACA, NCALD, NEAT1, NF1, NFAT5, NFKBIA, NFYA, NR2C2, NR3C1, NR4A1, NR4A2, NUP160, NUP58, OCLN, OGA, OVOL1, OVOL2, PALS1, PARD6B, PAXBP1, PCDH9, PCIF1, PDP1,
PDS5B, PEX13, PHLDA1, PI4K2A, PLAGL2, PLK4, PLPP3, PNRC1, POFUT2, POU2F1, PPP1R12A, PPP1R15A, PPP3R1, PPP4R3A, PRDM10, PRDM2, PRKAA1, PRSS22, PSPC1, PTPN21, PUM1, RAPGEF6, RARG, RASSF1, RBM14-RBM4,
RBM15, RBM4, RBM48, RBM5, RC3H1, REL, RGPD3, RGPD4, RGPD5, RGPD6, RGPD8, RGS16, RHOBTB3, RIOK3, RIT1, RLF, RSF1, RSRC2, RYBP, SAT1, SEC24A, SERTAD2, SERTAD3, SFPQ, SGPP1,
SIK1, SIRT1, SKIL, SLC19A2, SLC35F5, SLC38A2, SLC6A6, SMCHD1, SNIP1, SNORD84, SOCS5, SOX4, SPEN, SRF, SRSF5, STRN3, STX3, SUN1, SWAP70, TBC1D15, TCF25, TCF7L2, TENT5A, TFAP2C, TGFB2,
THAP1, THBS1, TIPARP, TMEM87A, TNFRSF10B, TNPO2, TOB2, TOPORS, TRA2A, TSC22D2, TUFT1, TXNIP, TXNL4B, UBE2H, UBR5, UBXN7, VCPIP1, VCPKMT, VEZF1, VPS11, WAC, WDFY3, WDR26, WEE1, YAF2,
YAP1, YPEL5, YRDC, YTHDC1, ZBTB11, ZBTB17, ZBTB40, ZBTB43, ZC3H11A, ZFP36, ZFX, ZMYM2, ZMYM5, ZNF134, ZNF143, ZNF281, ZNF292, ZNF335, ZNF350, ZNF430, ZNF586, ZNF654, ZNF750, ZNF764

Down in PC3 cells (180):
ATMIN, SPRY1, CDC7, METTL13, HEY1, DUSP4, PRKD3, INTS7, PPARG, CDC16, LRRC8D, MRPL58, ANKRD36B, SAC3D1, PELO, HPGD, TRAF5, TSEN2, TRMT61B, ASTE1, POGK, MTCL2, AGGF1, CTC-338M12.4, FADD,
WDR5B, SIPA1L1, FANCL, WNT5A, TRIM16, ANKRA2, TIMM9, MIR4738, SMAD6, RIOX2, MID1, GUCY1A1, NSUN5, HNRNPA0, ZFP64, NSUN5P2, PPP1R3D, SAMM50, H3-3B, ZNF232, TBCCD1, BRCA1, HILPDA, FBXW2, F8A3,
CD44, ATM, SF3A3, SOX9, RAD54B, RSAD1, MSH6, GEMIN6, RABIF, TASOR, ZNF302, SNX1, IFIT1, DYNC2LI1, EPM2AIP1, C2orf68, GOLGA5, GEMIN4, PEX1, S100PBP, DAB2, LINC00339, GPR161, NSDHL, DNAAF2,
TRIB2, ALDH3A2, TRIM27, WDR3, SHFL, AGTPBP1, HMGA2, ZNF318, RIN2, ZNF365, BHLHE40, RDH14, RPP40, THAP4, XBP1, MGAT5, PNMA1, MAP4K4, CBR3, CCNE2, GEMIN2, ZNF239, G0S2, HK2, PALB2,
F8A1, TFB1M, ZNF248, EHHADH, SEPHS2, SLC25A12, LOC100272216, MKKS, C6orf120, LCMT1, GALNT10, FHOD1, AHNAK2, CEP70, MCM3AP-AS1, TYW2, SYNJ2, F8A2, RUFY2, OXLD1, KIZ, MTMR4, DUSP7, RAB27A, PCYOX1L,
CCDC51, ACD, JRKL, BPGM, FANCF, ANKEF1, RBM15B, KCTD12, ZBED8, BCL11A, MIR1236, APPL1, POP1, KIAA0485, H3-3A, SCO2, PAAF1, CYRIB, RFC4, OXSM, DCLRE1A, SLC33A1, TCEA2, IFIT5, BHLHE41,
ZC3H14, GLT8D1, CHST2, SETMAR, ADO, VENTXP1, PDCD2, ELL3, THAP10, PDCD6, NELFE, HOXA11, CAPN2, RHOBTB1, RPL23AP32, NSMCE4A, NSUN5P1, NT5C1B-RDH14, SNPH, NAGK, KRCC1, C1orf35, HPF1, SACS, ACP6,
CDKN2C, NMI, KANK2, RIOX1, FBXO9

Up in PC3 cells (483):
ABHD17B, ABHD5, ABL2, ACVR2A, ADM, ADNP2, ADPRM, AFF4, AHCYL2, AKAP10, AKAP8L, AKAP9, AKIP1, AKIRIN1, AMOTL2, ANKRD12, AP1G1, ARC, AREG, ARFGEF2, ARID3B, ARID4A, ARID4B, ARID5B, ARIH1,
ARL14, ASXL1, ATAD2B, ATF3, ATF4, ATF7IP, ATG14, ATP13A3, ATP6V1B2, ATP6V1G2-DDX39B, AVL9, B3GNT2, BACH1, BAIAP2, BAMBI, BAZ2B, BCL6, BDNF, BIRC3, BLZF1, BOLA1, BRAF, BRAP, BRD1, BRD2,
BRF2, BTG1, BTG2, BUB1, C21orf91, C3orf52, CCDC186, CCN1, CCN2, CCNL1, CCNL2, CCNT1, CCNT2, CD55, CD83, CDC37L1, CDK17, CDKN1A, CDKN2AIP, CELF1, CEMIP2, CENPC, CERT1, CHIC2, CHTOP,
CITED2, CLCF1, CLCN6, CLDN1, CLK1, CLK4, COQ10B, CPEB3, CREB5, CREBZF, CRISPLD2, CSTF1, CTDSP2, CTH, CWC25, CXCR4, CYLD, CYP1A1, CYP1B1, DCP1A, DDIT3, DDX39B, DDX3X, DHRS2, DLC1,
DLX2, DNAJB4, DNAJB9, DOLPP1, DTNA, DUSP1, DUSP10, DUSP3, EDN1, EDRF1, EEA1, EFNA1, EFNB2, EGF, EGR1, EHF, ELF1, ELF3, ELK1, ELL2, ENSA, EP300, EPPK1, ETNK1, ETS2,
FAM110B, FAM193A, FAM53C, FBXL12, FBXW7, FCMR, FEM1C, FGD6, FGF2, FLCN, FNIP1, FOS, FOSB, FOSL2, FOXJ3, FOXO3, FOXO3B, FRS2, FUBP1, FZD5, GADD45A, GADD45B, GEM, GGA2, GLS,
GOLGA4, GOLGB1, GPATCH3, GPR176, GPR87, GPRC5A, GTF2B, H1-10, H1-6, H2AC18, H2AC19, H2AC25, H2AC4, H2AC7, H2AC8, H2BC10, H2BC21, H2BC4, H2BC5, H2BC6, H2BC7, H2BC8, H3C1, H3C10, H3C11,
H3C12, H3C2, H3C3, H3C4, H3C6, H3C7, H3C8, H4C1, H4C11, H4C12, H4C13, H4C14, H4C15, H4C16, H4C2, H4C3, H4C4, H4C5, H4C6, H4C8, H4C9, HBEGF, HBP1, HCFC2, HDAC9,
HELZ, HIC2, HMGCS1, HNRNPA1, HNRNPD, HNRNPH3, HNRNPM, HYMAI, ID3, IER3, IER5, IKZF5, IL11, IL33R, IL6, IL6R, ING3, INHBA, INSIG1, INTS6, IP6K2, IRF1, IRGQ, IRS2, IST1,
ITCH, JAG1, JMJD1C, JUN, JUNB, JUND, KAT6A, KCNJ2, KCNMB3, KDM5B, KDM6A, KDM6B, KLF10, KLF2, KLF4, KLF5, KLF6, KLHL20, KLHL24, KMO, KPNA6, LAMTOR3, LINC00597, LINS1, LOC100996792,
LOC401317, LOC441155, LPIN2, LRIG2, LYPD1, MAFF, MAFG, MAP2K3, MAP3K14, MAP3K9, MARCHF7, MARCKS, MCL1, MED13L, MED6, MIR943, MORC3, MRTFA, MSL2, MT1F, MTF1, MTF2, MTMR3, MYLIP, N4BP2L2,
NADK, NCALD, NCBP3, NCOA3, NEDD4L, NEDD9, NELFA, NEMP1, NEU1, NFAT5, NFKBIA, NFYA, NFYB, NOCT, NR1D1, NR1D2, NR3C1, NR4A2, NUAK2, NUP58, NUP98, NXF1, OGA, OGT, PAWR,
PAXBP1, PCBP2, PCNX1, PDE1C, PELI1, PER1, PEX13, PI4K2A, PIM1, PIP5K1A, PISD, PLAGL2, PLEKHO2, PLK2, PMAIP1, PNRC1, POFUT2, POU2F1, PPIF, PPM1B, PPM1D, PPP1R15A, PPP3R1, PPP4R3A, PPP4R3B,
PPRC1, PRDM2, PRKAB2, PRPF39, PSPC1, PTBP2, PTGER4, PTGS2, PTHLH, PTPN14, PUM1, RAB11FIP1, RAB30, RABGGTB, RAD54L2, RAD9A, RAPGEF6, RASAL2, RASSF1, RBM12, RBM14-RBM4, RBM15, RBM39, RBM4, RBM48,
RBM5, RBMS2, REL, RFWD3, RHOB, RIOK3, RLF, RMND5A, RND3, RNF103, RNF19B, RSF1, RSRC2, RSRP1, RYBP, SAMD4A, SAR1A, SAT1, SCAF8, SCN8A, SCYL3, SERTAD3, SETD5, SFPQ, SFT2D3,
SGK1, SIK1, SIK3, SIRT1, SKIL, SLC19A2, SLC23A2, SLC29A1, SLC30A1, SLC35A2, SLC35F5, SLC39A9, SLC3A2, SLC4A7, SLC6A6, SMOX, SNAI2, SNAPC1, SNIP1, SNORD45A, SNORD45B, SNORD45C, SNORD84, SOCS1, SPATA2,
SQSTM1, SRSF5, SRSF6, SRSF7, STC2, STK17B, STOM, STRN3, STX3, STYK1, TAF1A, TBC1D15, TENT5C, TEX14, TFAM, TGFB2, THAP1, THBS1, THRA, THUMPD2, TIPARP, TMEM156, TNFAIP3, TNFRSF10B, TOB2,
TOGARAM1, TOR1AIP2, TOX4, TRA2A, TSC22D1, TSC22D2, TSPYL2, TUFT1, TXLNG, TXNIP, UBE2H, UBXN7, UGCG, UVRAG, VCPIP1, VCPKMT, WDR33, WDR47, WEE1, WIPF2, WSB1, YOD1, YRDC, YTHDC1, ZBTB10,
ZBTB17, ZBTB40, ZBTB43, ZC3H11A, ZCCHC8, ZFHX4, ZFP36, ZFX, ZMYM2, ZMYM5, ZNF112, ZNF134, ZNF136, ZNF175, ZNF20, ZNF212, ZNF227, ZNF24, ZNF264, ZNF267, ZNF281, ZNF324, ZNF335, ZNF35, ZNF350,
ZNF394, ZNF468, ZNF586, ZNF625-ZNF20, ZNF654, ZNF669, ZNF764, ZNF8

Compound: digoxin
